Flunarizine-126 mg/kg in CMC-Rat-Heart-5d
Rattus norvegicus, Enrichr library DrugMatrix

Set type: genes differentially expressed in rat or human cells and tissues after a compound
Resource: https://ntp.niehs.nih.gov/drugmatrix/

Up-regulated or higher (299):
Abra Acadvl Acat1 Acot13 Acta1 Adamts1 Adora3 Adprhl1 Akr1c14 Alas1 Alb Aldh6a1 Alkbh3 Ankrd13c Apoc1 Apoo Arl6ip5 Arrdc2 Atf3 Atp1b1 Atp5f1a Atp5f1c Atp5mc1 Atp5mf Bag3
Bhlhe41 Bpnt1 Brox Btg2 C1qbp Canx Cav1 Cav3 Cavin2 Ccn2 Cct2 Cd36 Cdc50a Chchd3 Chmp5 Chordc1 Chpt1 Cidea Clta Col6a1 Col6a3 Cope Cox7b Cpt1b Cryab
Csrp1 Csrp3 Cstb Ctla2a Ctsd Ctsh Cyb5b Cyp2c6 Ddit4l Ddx50 Depp1 Derl1 Dgat2 Dhrs7c Dlat Dlg1 Dram2 Dus1l Dusp2 Dusp3 Ece1 Egln1 Eif2s2 Eif5 Eif5b-ps1
Emc10 Enc1 Enpep Ephx2 Etfb Ets1 Ewsr1 Faap24 Fabp1 Fabp4 Fahd2a Fam111a Fam162a Fh Fitm2 Fkbp1a Flna Fmc1 Fth1 Gbe1 Gc Gclm Gfm1 Gja1 Glod5
Glul Gmpr Gpihbp1 Gsta2 Gstp1 Hadhb Hbs1l Hdip1 Herpud1 HIAT1 Higd2a Hikeshi Hltf Hmgn1 Hnrnpa1 Hnrnpm Hp Hrg Hsd17b10 Hspa5 Hspe1 Ibsp Idh3a Ifngr1 Ifrd1
Ilk Inhbe Irf2bpl Itga7 Itgb1 Itm2c Ivd Jam2 Katnbl1 Kcna2 Klf9 Kmt2b Lamb1 Laptm4b Ldaf1 Lmcd1 Lmod2 LOC120101643 Lrpprc Luc7l2 Lum Macrod1 Mag Man1c1 Mdh2
Mfn1 Mgp Mmp14 Mmp2 Morc3 Mrfap1 Mrps14 Mrps28 Mrps35 Mrps5 Mtus1 Mybpc3 Myl3 Ndufa5 Ndufs2 Ndufs6 Ndufv2 Nek9 Nexn Nipsnap1 Nisch Nme2 Nnt Nptxr Nqo1
Nr1d2 Nrep Pcbp1 Pcca Pccb Pcmtd2 Pde4dip Pdia3 Pdk4 Pdlim1 Pdlim3 Pdp1 Per1 Perp Pgk1 Pgm2 Phpt1 Pitpnb Pklr Plaat3 Plcg1 Pld2 Pmpca Pnpla2 Polr2f
Ppargc1a Ppfibp1 Ppp1cb Ppp4r3a Prkar1a Psma2 Psma4 Psma5 Psmb4 Psmd11 Pts Qki Rab21 Rab6a Ran Rangrf Rb1 Rbis Rbm3 Rbm39 Retsat RGD1561181 Rpl32 Rpl35a Rpl6
Rps11 Rps17 Rps5 Rps7-ps20 Rps8 Rpsa RT1-DMb Scp2 Selenof Serpina3c Sesn1 Sgcb Slc16a1 Slc25a3 Slc25a4 Slc35f5 Slc38a2 Slc4a1ap Snrpb Son Sparc Sparcl1 Spop Spry1 Srgn
Srsf5 Stau2 Stk10 Suclg1 Sult1a1 Tacr1 Tagln2 Tceal8 Tceal9 Tcf4 Tcp11l2 Tfrc Timm10 Timm8a1 Timp4 Tmed2 Tnni3 Tob2 Tomm20 Tpm1 Trak1 Trim63 Tsc22d1 Tspan9 Ttn
Tubb4b Txndc12 Txnip Uba3 Ube2b Ubl3 Ugp2 Uqcrh Uso1 Usp14 Vdac2 Vdac3 Vegfa Vim Vps25 Vps51 Wdr13 Wdr77 Xirp1 Ywhae Ywhah Zdhhc4 Zfand6 Zfp638

Down-regulated or lower (301):
Ak3, Sar1b, Echs1, Mrps16, Hk1, LOC690109, Pnrc2, Tmcc2, Bsg, Pole4, Id3, Calm3, Phldb1, Gadd45a, Rpl10a, Camta2, Ctdsp1, Ddx27, Dennd5a, Mrpl28, Coq10a, Map1a, Ppp2r1b, Sln, Idh3g,
Lamp1, Rtl8a, Pkig, Abi3bp, Cbx6, Ccni, Higd1b, Popdc2, Gpx3, Bcas2, Slc25a20, Mrpl17, Prps1, Cox5a, Clpx, Id1, Ndufb8, Bzw2, Ndufb10, Fyttd1, Psmb3, Ndufa10l1, Pde4b, Hcfc1r1, Cops9,
Kdelr1, Postn, Sub1, Tpt1, Cyp51, Cdc42, Pdgfa, Rnf114, Chd7, Tspan3, Txn1, Acadl, Agl, Cdv3l1, Pex39, Pcsk6, Mlip, Uqcrc2, Stmn1, Fos, Rhoc, Psme4, Micos10, Wbp2, Plekhf1,
Pgap6, Spink8, Pacsin2, Trap1, Hadh, Hipk2, Hypk, Mfap5, Fam89b, Cxxc5, Fhl2, Pmp22, Btbd1, Trim28, Csde1, Tarbp2, Fhl1, Cavin3, Ldb3, Maf1, Lamtor1, Acta2, Oxa1l, Itgb1bp2, Kcnk3,
Acaa2, Ahdc1, G0s2, C1h19orf12, Kiaa1191, Col14a1, Psmd13, Immt, Cisd1, Nr0b2, Coq7, Tns1, Kgd4, Slc2a4, Anp32e, Zfp36l1, Vezf1, Dnpep, Hspb7, Tprg1l, Akr1b1, Tcea3, Gnb1, Acads, Npc2,
Nme1, Klf4, LOC685548, Tnni3k, Ndrg4, Hspb6, Pecr, Atp5mc2, Pkp2, Pkdcc, Araf, Msrb1, Penk, Parl, Nudt4, Phospho1, Ppp1r14a, Med25, Cdkn1a, Atp5pb, Hspa8, Mrps25, Rpl39, Inha, Inpp5a,
Cox14, Ppa1, Slc48a1, Armcx3, Trim72, Sorbs1, Pdk1, Selenop, Casq1, Eif4a1, Rab11a, Tle5, Fbxo9, Ptgis, Rrad, Ucp2, Igfbp5, Sox18, Igfbp6, Tpm2, Palm2akap2, Tmem256, Sdhb, Jade1, Spats2l,
Mrps24, Mrpl42, Ube2f, Doc2g, Clu, Atp5po, Hopx, Dynll1, Akr1a1, Plaa, Tmem82, Cdipt, Nlgn2, Ciapin1, Sod2, Scn7a, Popdc1, Clybl, Sod1, Sptbn1, Copa, Large1, Ybx1, Dhrs11, Dcph1,
Pxmp4, Slc6a8, Hacd2, St3gal6, Ppp1r18, Psma1, Smad5, Ergic1, Dcn, Jup, Cox7a2l, Atp5mc3, Bckdhb, Ccng1, Rpl10, Ltbp4, Ctbp1, Bckdk, Obscn, Degs1, Sft2d1, Clic2, S100a1, S100a4, Actn2,
Afg3l2, Cdk19, Dlc1, Psmb7, Lynx1, Sorbs2, Ppp1r14c, Ypel3, Mmp15, Tjp2, Lzts2, Chst10, Wsb2, Anxa2, Baiap2, Dsp, Psmd3, Smtn, Efr3a, Kansl2, Guk1, Tuba1b, Rbbp7, Rock2, Lias,
Pmvk, Ldhb, Mbd3, Urod, Atp5f1d, Tmem147, Pabir1, Eln, Fxr2, Poglut3, Cox6a2, Psme1, Mrps18b, Pgam1, Nap1l4, Pnrc1, Mrpl16, Mgat3, Tmem50b, Vps29, Ppp2ca, Fitm1, Tmem38a, Hmga2, Alas2,
Ndufs7, Hprt1, Sert1, Aoc3, Brd2, Gpc1, Rhot1, Cavin1, Kank1, Rnf7, Hand1, Baat, Sh3bgr, Ybx3, Ldha, Park7, Bmal1, Usp5, RT1-Da, Cs, Tmem14c, Tjp1, Napa, Prph, Atp6v1c1,
Mfge8
